CPC006 A549 24H-BRD-K26664453-10.0
Homo sapiens, Enrichr library LINCS L1000 Chem Pert

Set type: genes differentially expressed after treatment with a drug or compound
Resource: https://clue.io/

Up-regulated or higher (60):
- ACO2 (aconitase 2)
- ACTL7B (actin like 7B)
- ACTL8 (actin like 8)
- ADD3 (adducin 3)
- AMACR (alpha-methylacyl-CoA racemase)
- ANKRD12 (ankyrin repeat domain 12)
- APOC1 (apolipoprotein C1)
- APOE (apolipoprotein E)
- APRT (adenine phosphoribosyltransferase)
- ARPP19 (cAMP regulated phosphoprotein 19)
- ASAP3 (ArfGAP with SH3 domain, ankyrin repeat and PH domain 3)
- ASCL3 (achaete-scute family bHLH transcription factor 3)
- ASMT (acetylserotonin O-methyltransferase)
- ATN1 (atrophin 1)
- BHLHE40 (basic helix-loop-helix family member e40)
- C6orf62 (chromosome 6 open reading frame 62)
- CA4 (carbonic anhydrase 4)
- CACNA1D (calcium voltage-gated channel subunit alpha1 D)
- CASKIN2 (CASK interacting protein 2)
- CASP10 (caspase 10)
- CCDC22 (CCC complex scaffolding subunit CCDC22)
- CD81 (CD81 molecule)
- CEP83 (centrosomal protein 83)
- CFLAR (CASP8 and FADD like apoptosis regulator)
- CHN2 (chimerin 2)
- CLN3 (CLN3 lysosomal/endosomal transmembrane protein, battenin)
- CREM (cAMP responsive element modulator)
- CSNK1G1 (casein kinase 1 gamma 1)
- DUSP22 (dual specificity phosphatase 22)
- EHD3 (EH domain containing 3)
- ELAVL1 (ELAV like RNA binding protein 1)
- ELOVL6 (ELOVL fatty acid elongase 6)
- EP300 (EP300 lysine acetyltransferase)
- EPB41L2 (erythrocyte membrane protein band 4.1 like 2)
- ERGIC3 (ERGIC and golgi 3)
- FBXO11 (F-box protein 11)
- FRS2 (fibroblast growth factor receptor substrate 2)
- FRZB (frizzled related protein)
- GAR1 (GAR1 ribonucleoprotein)
- GNL3L (G protein nucleolar 3 like)
- GPR161 (G protein-coupled receptor 161)
- HDAC6 (histone deacetylase 6)
- HUS1 (HUS1 checkpoint clamp component)
- ID2 (inhibitor of DNA binding 2)
- IFT81 (intraflagellar transport 81)
- ITGAE (integrin subunit alpha E)
- KIF20A (kinesin family member 20A)
- NOS3 (nitric oxide synthase 3)
- P4HA2 (prolyl 4-hydroxylase subunit alpha 2)
- PLK1 (polo like kinase 1)
- PPP2R3C (protein phosphatase 2 regulatory subunit B''gamma)
- PROS1 (protein S)
- PSMB10 (proteasome 20S subunit beta 10)
- RAB21 (RAB21, member RAS oncogene family)
- RETREG2 (reticulophagy regulator family member 2)
- SCCPDH (saccharopine dehydrogenase (putative))
- SLC25A46 (solute carrier family 25 member 46)
- SLC27A3 (solute carrier family 27 member 3)
- SPAG7 (sperm associated antigen 7)
- TP53 (tumor protein p53)

Down-regulated or lower (79):
- CLDN11 (claudin 11)
- IL16 (interleukin 16)
- ADAM5 (ADAM metallopeptidase domain 5 (pseudogene))
- TFDP1 (transcription factor Dp-1)
- ADRA1A (adrenoceptor alpha 1A)
- HROB (homologous recombination factor with OB-fold)
- NBR1 (NBR1 autophagy cargo receptor)
- GPATCH3 (G-patch domain containing 3)
- APOA1 (apolipoprotein A1)
- ADCK2 (aarF domain containing kinase 2)
- GPX7 (glutathione peroxidase 7)
- SLC37A4 (solute carrier family 37 member 4)
- GNAS (GNAS complex locus)
- LOC644450
- CES3 (carboxylesterase 3)
- FRAT2 (FRAT regulator of Wnt signaling pathway 2)
- EED (embryonic ectoderm development)
- ANKRD27 (ankyrin repeat domain 27)
- FAM234B (family with sequence similarity 234 member B)
- AGRN (agrin)
- H2AC8 (H2A clustered histone 8)
- DAXX (death domain associated protein)
- NENF (neudesin neurotrophic factor)
- FOLH1 (folate hydrolase 1)
- PMP22 (peripheral myelin protein 22)
- CALU (calumenin)
- GABRG2 (gamma-aminobutyric acid type A receptor subunit gamma2)
- PAFAH1B3 (platelet activating factor acetylhydrolase 1b catalytic subunit 3)
- ST3GAL6 (ST3 beta-galactoside alpha-2,3-sialyltransferase 6)
- DEGS1 (delta 4-desaturase, sphingolipid 1)
- LSR (lipolysis stimulated lipoprotein receptor)
- CD47 (CD47 molecule)
- COA1 (cytochrome c oxidase assembly factor 1)
- COCH (cochlin)
- NCR3 (natural cytotoxicity triggering receptor 3)
- TIMM17B (translocase of inner mitochondrial membrane 17B)
- CD86 (CD86 molecule)
- ITGB3 (integrin subunit beta 3)
- IGFALS (insulin like growth factor binding protein acid labile subunit)
- PMPCA (peptidase, mitochondrial processing subunit alpha)
- RARB (retinoic acid receptor beta)
- DYNLT3 (dynein light chain Tctex-type 3)
- ITGA4 (integrin subunit alpha 4)
- CDKL5 (cyclin dependent kinase like 5)
- H2BC5 (H2B clustered histone 5)
- LAGE3 (L antigen family member 3)
- AASS (aminoadipate-semialdehyde synthase)
- BCKDHB (branched chain keto acid dehydrogenase E1 subunit beta)
- PTPN21 (protein tyrosine phosphatase non-receptor type 21)
- STAT5B (signal transducer and activator of transcription 5B)
- GUCY1A2 (guanylate cyclase 1 soluble subunit alpha 2)
- CD1B (CD1b molecule)
- ATP6V0A1 (ATPase H+ transporting V0 subunit a1)
- PNLIPRP2 (pancreatic lipase related protein 2 (gene/pseudogene))
- ARMC8 (armadillo repeat containing 8)
- IDUA (alpha-L-iduronidase)
- LAPTM5 (lysosomal protein transmembrane 5)
- ACTA1 (actin alpha 1, skeletal muscle)
- MEIS3P1 (Meis homeobox 3 pseudogene 1)
- ARHGDIB (Rho GDP dissociation inhibitor beta)
- MAP2K2 (mitogen-activated protein kinase kinase 2)
- EPS8 (EGFR pathway substrate 8, signaling adaptor)
- APAF1 (apoptotic peptidase activating factor 1)
- ASS1 (argininosuccinate synthase 1)
- WASF3 (WASP family member 3)
- NR2F6 (nuclear receptor subfamily 2 group F member 6)
- SHTN1 (shootin 1)
- NPBWR2 (neuropeptides B and W receptor 2)
- ACTB (actin beta)
- KHDRBS3 (KH RNA binding domain containing, signal transduction associated 3)
- PTPRC (protein tyrosine phosphatase receptor type C)
- ID4 (inhibitor of DNA binding 4)
- KAT7 (lysine acetyltransferase 7)
- CDK10 (cyclin dependent kinase 10)
- PLEKHH3 (pleckstrin homology, MyTH4 and FERM domain containing H3)
- PRY (PTPN13 like Y-linked)
- BTN3A1 (butyrophilin subfamily 3 member A1)
- BAD (BCL2 associated agonist of cell death)
- CDC16 (cell division cycle 16)
